MIR210 KD human GSE16962 sample 2972
Homo sapiens, Enrichr library Gene Perturbations from GEO

Study: GSE16962
Set type: genes differentially expressed after knockdown, knockout, mutation or overexpression of the named gene
Resource: http://www.ncbi.nlm.nih.gov/geo/

Up-regulated or higher (254):
CLIC4, LMAN1, EZR, NEAT1, RHOJ, RPL38, VMP1, NFAT5, ENG, ASAP1-IT1, FKSG49, GASK1B, XIRP1, LOC100505497, EPAS1, BCAT1, ZBTB45, TFPI, BAGE4, FOXO3B, YWHAE, TRAM1, GIMAP8, PIP5K1A, MANEA,
RAD21, NFIA, PTBP3, SH3D19, ANKRD36B, PLCH1-AS1, CEP170P1, RAB3B, TMEM250, DEPP1, WSB1, GNRH2, ZFR, ANP32A, LOC100506075, TNFRSF10D, FNDC11, PRO0471, ETV1, ATXN7L3B, SUPT16H, LCN2, APCDD1, FLI1, H4C3,
GLYCTK-AS1, MMP14, LOC440983, AGO2, IGFBP2, SEC61A1, NUSAP1, ARB2A, SZRD1, HMGB3P1, ZNF480, LOC100507625, PCDHGA6, PTPN11, ACP2, SLC35E2A, FBXW11, LOC100507620, LOC100505937, MAPK14, LOC100506395, LOC100506288, ZYG11B, INO80D, TMEM88,
ATP11C, LINC02076, SLITRK5, GNG12, MAP2K6, SLC39A14, MALAT1, TGM2, JAM3, FTX, SULT1B1, CLSTN3, CDC42-IT1, ADAM15, LOC100190986, ELK3, C3, CD46, AKT1S1, EHMT1, ZKSCAN8, EIF4B, LOC100128334, PRPF40B, ST6GAL1,
ITPRID2, LOC100510649, SRPRA, NBPF20, LOC101927027, LYVE1, FAM168B, FUS, LOC100506501, ANKRD36, AP5B1, HNRNPA0, XPO7, MET, ARAP3, LANCL1, HTATSF1, DAPK1, ATRX, SF3B1, LOC100508226, FLRT2, FAM41AY1, SOS1-IT1, MBNL1,
SMG1P3, HSP90AB1, IL24, FAM111B, SCARA3, PTPN12, BLID, PRPF6, LOC100506295, SOX18, PRKAG1, ATP2B4, FAM43A, LOC285178, RBBP9, KIF28P, CAB39L, LOC100507328, LOC728061, SCARB2, QTRT1, NUCKS1, WDR6, LOX, TP53BP1,
HNRNPUL2, SLC71A3P, PCDHGA11, LOC440602, CLASRP, RCC1, PCDHGB5, NOL6, DNAJC3, USP10, MTUS1, GTF2I, IL6ST, TAGLN2, KLRG1, HECTD1, PP13439, LXN, DDAH1, RAPGEF1, CCNI, MIR186, RAB5C, CLASP1, HMGA1,
LOC440434, ZSCAN1, DDX17, TPO, TRMT2B, SKP2, PSAT1, SCD, DANCR, BTBD18, FGFRL1, CALCRL, WASF2, LOC151878, GANAB, SMG1P5, AKT3, NUDT3, STIP1, XAGE-4, UBXN6, PCDHGA10, LRRC75A, EDIL3, TRIM59,
CLEC4GP1, CCL14, MIS18BP1, KRABD2, DHX9, TTC3, PRMT1, ARL4A, TPR, CENPBD2P, CEBPZOS, RGPD2, RNF167, IK, SPIN1, ZDHHC20, LOC100134445, CBX5, ASPM, ERC2-IT1, MARF1, RHOB, HTR2B, BLTP2, EPRS1,
ACTR2, BAX, CFAP54, CCZ1B, PMS2P9, SH2B2, OGDH, KCTD12, DNAJB4, NFE2L2, MREG, LOC100506728, GM2A, DEFB118, MEG8, USP9X, PHGDH, ARL17B, OR6W1P, SNHG4, RFPL3, GATC, SP1, LOC400464, SLC7A5P2,
BRD3OS, MORF4L2, PNRC1, LOC158863

Down-regulated or lower (346):
PCSK1, DTX3L, H2AC8, H2BC8, DUSP5, KLF5, PNPT1, ZBTB41, XAF1, ICAM1, BST2, IL7R, FST, TWNK, ZNF132, TRIM35, DHX58, ZNF514, SLC19A2, ZDHHC23, DDX60, FAM24B, OLFML3, SLC15A3, ASCC3,
POU2F2, H2BC5, GBP3, ZNF222, PSMB8, LOC100129463, IL32, IL15, GPAT3, TRMT10A, SYNPO, SDSL, SCG5, HMGCR, UBE2L6, TRIM14, CHMP5, CXCL2, PPP1R14A, NCEH1, TRANK1, URB2, MX1, LOC100506922, FLT3LG,
GMPR, CCT6A3P, MMP10, ARRDC4, LHX4-AS1, PRELID3A, ATL1, PTPRN2, PARP14, OSTM1, H2BC12, TRIM16, MT1M, TRIM21, KIF21A, RASA4B, PARP9, SLFNL1-AS1, BLZF1, IFIT1, RASD1, UAP1L1, TBC1D30, RHBDF2, JAG1,
SELENOO, ZBTB42, BRD1, HLA-J, IFIH1, LINC00467, KBTBD8, LGALS3BP, N4BP2, IFI30, LOC100289610, H2BC21, LOC100510542, LPCAT1, HELZ2, SEPTIN1, BATF2, CORO2B, TMEM158, CXCL1, HLA-B, RHPN2, RIGI, ZC3HAV1, ZNF823,
ZNF528, RSAD2, ZNF468, SHFL, TDRD7, SP100, SAMHD1, TRIM6-TRIM34, CXCL3, ZXDA, RBBP5, FAM107A, MORC4, ARHGAP42, NID2, UBA7, APOL3, LOC285628, LIPG, PLAAT4, PMCH, RRP15, HERC5, GMFG, IFI27L2,
CCL2, STC1, PLD6, SIRPB2, MAMDC2, LOC100506935, POLR3F, CXCL10, CXCL8, SLC22A4, ZNF805, PLEKHG1, BMP2, IFI35, LAP3, ISG20, SACK1G, LOC100506762, PSMB9, TNFSF4, TICAM1, SPAG1, SECTM1, ITM2A, ENPP7,
AKAP12, IFI6, LOC645984, ADAM1A, CASP1, SPRNP1, UGDH, SHISA5, PLSCR1, AZU1, EEIG2, SLC2A6, SERPINB2, EPSTI1, HLA-F, MB21D2, PTPRM, SLC16A4, MSMO1, CDK5R1, LOC100288693, TNFRSF14, GCNA, LOC284336, KLHL15,
RTP4, CIPC, UTP25, PRRG1, NPIPB5, IFI44, FBXO6, TMEM140, CETP, MX2, TRIM22, GBP1, SP110, CFAP263, ALG9, CARD16, EVA1C, H2AC19, HSD17B2, RGS2, KCNJ5-AS1, GLTPD2, SHPRH, SLC39A11, ZC3H12A,
ADAMTS1, CTSS, SULF2, CCRL2, HLA-C, CHSY3, SH3RF3, DDX60L, STAT1, HMGCS1, LOC202025, LY6E, MISO1, SUGCT, HDAC9, ADAR, HSPA1B, FOXF1, OAS1, PSORS1C1, ZNF416, GALNT12, TAF1A, OAS2, THEMIS2,
SEC23B, CXCL6, IFI27, NABP1, SNHG20, IFIT2, ZNG1F, PSME1, LOC100288985, BAK1, SUCO, IFI44L, TFEC, RRAGB, LOC100507345, N4BP1, CASP7, HDX, LIG4, CCNJL, TNFAIP3, CXCL16, IFIT5, TFPI2, MARCHF4,
GABRP, DAGLA, OPTN, NMRAL2P, ZNFX1, APOLD1, IRF7, ANGPTL4, TRIM6, ZNF624, CD68, SRBD1, ANKRD1, TMA16, STYK1, CCL5, ZNF304, BCL2A1, CBLN2, SPHK1, DPY19L3, THBD, PLSCR4, EIF2AK2, BCLAF3,
SCAF1, SPTBN5, ALPK3, HES4, HERC6, TNFSF15, IRF9, RRM2B, PSME2, USP18, PODXL, PFKFB3, CXCL11, NLRC5, SNHG9, ADRB2, ACSL5, TMEM217, ADGRF5, IFITM1, HPSE, MVB12A, EAF1, RNF213, ESM1,
ZNF251, KLHL2, RSPO3, TLR3, XIRP2, SH2D5, SAMD9L, PHF11, MOB1B, NIP7, LINC00622, RNF182, IFIT3, LAMB2, FKTN, TSPAN15, ZNF256, SUDS3, H2AC6, TAP1, CMPK2, LGALS9, LINC00260, SELENOM, PARP10,
LAMB3, CCDC9B, GSTT2, LINC01013, CLIC3, NLRC3, H2BC12L, OAS3, OASL, FLRT3, SAFB2, IL10RB, H1-2, ISG15, GCH1, DNAAF2, LAMP3, LOC100510093, ZNF75A, APOL1, SAMD9
